Organism: Homo sapiens
Source: Harmonizome dataset LINCS L1000 CMAP CRISPR Knockout Consensus Signatures
Set type: gene perturbation
Association: gene-gene associations by differential expression of gene A following perturbation of gene B
Measurement: gene expression by L1000 assay

Increased expression (250):
CDCA4, TMSB15A, CRIP1, SLC4A4, NUSAP1, POLE2, KIF20A, FGFR3, INSIG1, IMPA2, UGT2B28, SNAP25, AK4, NRGN, ACAT2, SFTPB, ERLIN2, TMT1A, TFF3, ANXA6, GATM, TUBB6, PTPRN2, GALNT6, SFTPA2,
SLC1A1, BEX1, KCNJ15, RAB20, IARS2, NUDT11, ENPP2, KCNJ16, HYOU1, RUFY3, ATP8A1, MT1E, ASRGL1, GINS2, SERPINA1, ALDH2, DCXR, HPGD, PXMP2, LTF, FGF13, CLDN10, OIP5, LTA4H, COL1A2,
LAMP5, LRRC17, TRMT5, COMMD8, HELLS, RPA3, EPHA4, CASP2, IKBKE, AQP4, ASF1B, HOXC6, SCD, FKBP1B, RASGRP1, SORL1, TSPYL5, MOXD1, DIO2, SUB1, ALCAM, RMI1, LYZ, CYB561, AQP1,
HOPX, HMGN2, IGFBP5, SLC15A2, NDN, NANOG, PPA2, DLGAP5, HPF1, ETNPPL, ALDH1A1, GPR37, PEG3, ELANE, HAL, NPTX2, PDIA3, RNASE2, LMO3, RBM3, NKX2-1, ASCL1, MTARC2, CTSK, CEP15,
ESR1, SLC37A4, LMO2, NMU, GANAB, SLC17A3, SNX7, CA9, PRDX2, CEBPA, ACP6, POLE3, AKR7A3, PAN2, HADHA, RMND1, AKR1B10, PKIA, NRN1, PAX6, DHCR7, GNAQ, CHCHD7, ARL6IP1, RPS5,
CDH3, CPVL, MAGT1, FASN, FIS1, SPARC, TMPO, CDC45, DLK1, MOAP1, CENPF, HMGB3, CST3, LY75, CLCA1, PRPF4, PCYOX1L, UBE2C, TADA2A, FAM3C, MPO, NDP, PCLAF, LANCL1, SIVA1,
PRIM1, KIF14, CCNA2, BIRC5, DPYSL3, LEPR, NQO1, ATP10D, CDK1, CANX, NPR3, CDC20, GGH, DCPH1, ZNF124, POLA1, SLC2A4RG, AGR2, ATP5PD, SPAG5, DDHD2, CDKN3, TMEM168, RAD23B, NME5,
ARMCX2, MYO5C, TEX10, LPAR1, CRYBG3, SPC25, CENPE, CD200, DAPK1, RPL13, MCM5, BBOX1, CCNB2, HSDL2, SYNE2, GALNT12, HMMR, LRRN3, TYRP1, ASF1A, GEMIN2, PTTG1, KIF15, NEIL3, SPIN1,
GSTA4, PLK1, PLPBP, BRCA1, MSMO1, PADI2, LMNB1, NCAPG2, CDT1, CD302, SEC61G, KRT2, CHSY1, SCAMP1, ATP5MC2, ANO1, EPAS1, PNMA2, MAPK10, MT1F, CRLF1, MRPL40, HAUS4, C1orf54, FCGBP,
ARPC5, MYCN, DLST, THYN1, CPD, RAB40B, FABP7, AKR1A1, LBR, DPY19L2P2, P4HB, HNRNPL, ERGIC3, RAD51, PGM1, WFDC2, TMEM176A, HMGB1, LYPLA1, TMEM204, HMGB2, UBR7, CYBA, SPTSSA, CTNNBIP1

Decreased expression (247):
CHAC1, HSPA1A, MMP1, RND3, ECM1, GADD45A, APOD, CCN2, H2BC12, IGFBP6, PERP, ATF3, ASS1, DNAJA1, TM4SF1, CXCL1, HMOX1, CXCL2, CRYAB, KRT14, H1-2, AZGP1, CFB, AREG, CXCL11,
GRB7, HSPA2, CXCL8, PHLDA2, HSPH1, H2BC5, CXCL3, TNFRSF10B, RSAD2, TPM2, NUPR1, SIK1, DSP, ADAMTS1, S100A8, NOTCH1, YBX3, RCAN1, S100A9, SLC38A1, IL6, SERPING1, GBP2, MMP3, HSPA6,
CD9, PCOLCE2, DKK1, MX1, GSDME, PIK3CA, AMOTL2, EGFL6, KRT15, HSPB8, NT5E, RAI14, IFIT1, CYP1B1, NR4A2, AQP3, IRS2, STK26, MMP12, GDF15, TSC22D1, H2AC6, IFIT3, ISG20, ADH1B,
SRPX, SNAI2, REXO2, ASNS, KRT7, SAMD4A, CTSD, MMP10, LTBP2, ZNF91, CEBPB, TNFRSF12A, CXCL10, TGFBR3, ACADVL, CLTB, KRT17, SYNM, C2CD2, GPRC5A, NVL, SLC7A5, ACKR3, TICAM1, CXCL13,
WT1, CKM, OPTN, PLK2, CLIC5, DDX21, TIMP2, BTG1, VEGFA, EMP1, TFRC, PLD3, SORBS1, DDX3X, ADIPOQ, FHL2, DNAJB2, KRT13, PRAME, DST, MAP1LC3B, MFAP5, PMP22, EPHA2, AKR1B1,
MVP, MAGEA3, TENT5A, LAMB3, KRT81, GRN, HACD1, BTG2, MISP, CEACAM1, ANTXR1, DIPK1A, OSBPL10, DES, ZMAT3, FADS3, ITIH5, PDGFRA, PRSS23, NPEPL1, LAMB1, PIEZO1, IRF7, TARS1, RUBCNL,
CRISPLD2, NPC1, MELK, CCN3, RGS2, NEU1, GAPDH, SERPINE1, HBD, CBS, MAP7D1, BAMBI, TGFBI, ARHGEF18, PANX1, TAP1, SLC20A1, RAI2, LRP4, TMPRSS2, TRIM29, HSPB1, GPNMB, PMAIP1, CD44,
LITAF, H2BC9, HDAC9, RIGI, TPP1, GNAI1, GJA1, TACC2, VLDLR, TCTA, LGALS3BP, SERPINF1, PPP1R15A, TMEM158, STX4, RTP4, MPDZ, STX3, WDR26, C1QB, SFN, FEM1C, GEM, SPAG1, UBE2L6,
CKAP4, WDR45, TBX3, CFD, EGR1, PIEZO2, IFI27, CCL20, TIPARP, CALCOCO2, CLEC3B, ENAH, RBM34, PTPRC, TIMM22, ATP6V1C1, TPM1, ACTA1, SCPEP1, SLC19A2, JMJD6, DRAP1, ZBTB16, KANK1, CHORDC1,
MITF, ADM, KRT18, MAPKAPK2, PDLIM1, SAMD9, AHSA1, RAB9A, MAF, CPM, PFKP, MS4A4A, CD58, VPREB1, SAT1, KEAP1, TRIB1, CTSL, ABCG1, NIBAN1, EPYC, GARS1

Gene list: MCM2
minichromosome maintenance complex component 2. The protein encoded by this gene is one of the highly conserved mini-chromosome maintenance proteins (MCM) that are involved in the initiation of eukaryotic genome replication. The hexameric protein complex formed by MCM proteins is a key component of the pre-replication complex (pre_RC) and may be involved in the formation of replication forks and in the recruitment of other DNA replication related proteins. This protein forms a complex with MCM4, 6, and 7, and has been shown to regulate the helicase activity of the complex. This protein is phosphorylated, and thus regulated by, protein kinases CDC2 and CDC7. Multiple alternatively spliced transcript variants have been found, but the full-length nature of some variants has not been defined. [provided by RefSeq, Oct 2012] (NCBI Entrez Gene Database, 4171)
Link: https://ncbi.nlm.nih.gov/gene/4171
